Organism: Homo sapiens
Source: Enrichr library HDSigDB Human 2021
Set type: gene signatures collected for Huntington's disease research
Resource: https://www.hdinhd.org/

Genes (139):
DLC1, AP4E1, SULF2, RMDN1, JCAD, ARID2, SEC23IP, CHD1, CD300LG, PTPRB, ZNF467, FLNB, ATP11C, EIF1AY, AHCTF1, NRP1, UBE2NL, CISD2, NUP42, AKR1B10, MET, SEC24A, CAMSAP1, PDZD2, ZSWIM6,
ALKBH6, PRKCE, JAG1, PLD2, CRYZL1, CCDC47, U2SURP, ADGRF5, ATPAF1, UBE2N, ARHGAP31, SETD5, FILIP1L, KCNF1, ZC3H4, RC3H2, MKLN1, EIF1AX, LRTM1, SLC30A1, MIB1, NR2F2, PRPF4, CFAP97, PARD3,
GNAQ, TRNP1, VEZF1, PPP3CB, RABGAP1L, PRKAB2, SDF4, TMCC3, NR2F1, METTL22, EHD2, NUFIP2, MAST2, PPFIA1, ENHO, OCIAD2, ERLEC1, MPRIP, FBXL17, PDP1, SMOX, CDH4, VPS13D, FASTKD3, SIK2,
SEMA3G, AFDN, MREG, TARDBP, OSBPL6, FAM78A, SEC62, ZDHHC3, UBA6, GARRE1, LRRC39, STRBP, SUCO, TECPR2, CALM1, LRRC8C, PCGF3, MAN1A2, TM9SF3, RAPGEF5, HOXC10, XPNPEP3, DHDH, JAM2, ECPAS,
BCHE, XPOT, CPSF6, AGA, TSC22D2, UBE2V2, SLC60A2, EMC1, RNMT, CCDC82, TDRD3, DIAPH2, CHM, GUCY1A1, ARMC8, KDM6B, C2CD2, SPTBN1, MMRN2, RASAL2, RFESD, KCNMA1, ADGRL2, QKI, AKR1B15,
PLCD4, GIMAP8, PDS5B, GSPT1, GPIHBP1, HECA, ASRGL1, CAVIN2, ABLIM3, SEMA6D, ZDHHC18, RBFOX1, PKN2, ARHGAP29

Gene list: Genes Down-Regulated In Expression In Quadriceps Muscle Of HSALR 41 Myotonic Dystrophy Mice (MOE430B Array) GSE14691
Study: GSE14691
